Gene list: Tofacitinib_A-427
Species: Homo sapiens
Database: Harmonizome dataset Tahoe Therapeutics Tahoe 100M Perturbation Atlas
Description: Tofacitinib perturbation in A-427 cell line (Tahoe Therapeutics)
Set type: drug perturbation
Association: gene-drug perturbation associations by differential expression of gene following drug perturbation
Measurement: gene expression by RNA-seq

Increased expression (100):
HSP90AB1, HSP90AA1, PDE4D, SEMA3C, ITGB1, ROBO2, PCBP2, MGAT4C, ZSWIM6, PDE4B, CPOX, HMGA1, PCM1, HMGA2, NEBL, AKT3, PDGFC, SMCHD1, ERBB4, ECT2, NIPBL, SETD5, FSTL5, DCBLD2, XPO1,
PHC3, WWOX, PHLDA1, ADGRG6, MED13L, TENM3, ZNF638, ANKRD17, USP9X, MDM2, NFAT5, PDK4, CTNNA1, ATP11B, CEP192, YAP1, PNN, NDUFV2, AUTS2, NPM1, NEK7, ZBTB20, ETNK1, NDC80, TBK1,
MMP12, ARID1B, KMT2E, MBNL1, PRELID2, VCL, ATP13A3, BLTP1, CCDC88A, TXNRD1, ADAM17, ERO1B, WDPCP, FOXM1, ANKRD12, USP24, FXR1, MSRB3, ASPH, MYO6, JMJD1C, PABPC1, TFG, MPG, ACTR3,
CSMD3, PPP3R1, BBX, MBOAT2, SNCA, HOMER1, CPNE1, MORF4L2, ATG10, LRBA, MBD5, ADAM9, SPAG9, ROBO1, STAG2, ZDHHC2, GOLGA4, DKK1, PFN1, RTN4, TOP2A, CCT5, ZNF148, HIVEP2, TM9SF3

Decreased expression (100):
- NLGN1 (neuroligin 1)
- VIM (vimentin)
- ACTG1 (actin gamma 1)
- TMSB10 (thymosin beta 10)
- RAB7A (RAB7A, member RAS oncogene family)
- SEMA3A (semaphorin 3A)
- AHNAK (AHNAK nucleoprotein)
- PITPNC1 (phosphatidylinositol transfer protein cytoplasmic 1)
- SCD (stearoyl-CoA desaturase)
- RASAL2 (RAS protein activator like 2)
- SERPINB2 (serpin family B member 2)
- DST (dystonin)
- SMURF2 (SMAD specific E3 ubiquitin protein ligase 2)
- CMSS1 (cms1 ribosomal small subunit homolog)
- EIF4G3 (eukaryotic translation initiation factor 4 gamma 3)
- ASH1L (ASH1 like histone lysine methyltransferase)
- AKAP12 (A-kinase anchoring protein 12)
- HSPA5 (heat shock protein family A (Hsp70) member 5)
- ANXA1 (annexin A1)
- BIRC3 (baculoviral IAP repeat containing 3)
- TM4SF1 (transmembrane 4 L six family member 1)
- CMIP (c-Maf inducing protein)
- BCHE (butyrylcholinesterase)
- KCNQ5 (potassium voltage-gated channel subfamily Q member 5)
- TRIO (trio Rho guanine nucleotide exchange factor)
- AK1 (adenylate kinase 1)
- LARP1 (La ribonucleoprotein 1, translational regulator)
- BABAM2 (BRISC and BRCA1 A complex member 2)
- MYL12A (myosin light chain 12A)
- TAS2R14 (taste 2 receptor member 14)
- YBX3 (Y-box binding protein 3)
- NR5A2 (nuclear receptor subfamily 5 group A member 2)
- GPHN (gephyrin)
- TBCA (tubulin folding cofactor A)
- SRGAP1 (SLIT-ROBO Rho GTPase activating protein 1)
- EGR1 (early growth response 1)
- FUS (FUS DNA/RNA binding protein)
- TPT1 (tumor protein, translationally-controlled 1)
- TFPI (tissue factor pathway inhibitor)
- DLC1 (DLC1 Rho GTPase activating protein)
- RPL26 (ribosomal protein L26)
- CUX1 (cut like homeobox 1)
- DDX5 (DEAD-box helicase 5)
- EHBP1 (EH domain binding protein 1)
- RPL19 (ribosomal protein L19)
- RPS14 (ribosomal protein S14)
- CLDN1 (claudin 1)
- TEAD4 (TEA domain transcription factor 4)
- RPS27A (ribosomal protein S27a)
- OSMR (oncostatin M receptor)
- SLC38A1 (solute carrier family 38 member 1)
- RNF213 (ring finger protein 213)
- RPL37 (ribosomal protein L37)
- LRPPRC (leucine rich pentatricopeptide repeat containing)
- RPS12 (ribosomal protein S12)
- KPNB1 (karyopherin subunit beta 1)
- PPP6R3 (protein phosphatase 6 regulatory subunit 3)
- STAT3 (signal transducer and activator of transcription 3)
- HSPA8 (heat shock protein family A (Hsp70) member 8)
- ZNF804A (zinc finger protein 804A)
- RPL35A (ribosomal protein L35a)
- SQSTM1 (sequestosome 1)
- AGAP1 (ArfGAP with GTPase domain, ankyrin repeat and PH domain 1)
- CSNK1A1 (casein kinase 1 alpha 1)
- LOC102724023 (glutamine amidotransferase class 1 domain containing 3B)
- PCDH7 (protocadherin 7)
- TMEM108 (transmembrane protein 108)
- ANKRD11 (ankyrin repeat domain 11)
- CUBN (cubilin)
- RPL36A (ribosomal protein L36a)
- AFF4 (ALF transcription elongation factor 4)
- RPL4 (ribosomal protein L4)
- RBM19 (RNA binding motif protein 19)
- SUPT3H (SPT3 homolog, SAGA and STAGA complex component)
- L3MBTL4 (L3MBTL histone methyl-lysine binding protein 4)
- RPL27A (ribosomal protein L27a)
- PACS1 (phosphofurin acidic cluster sorting protein 1)
- THADA (THADA armadillo repeat containing)
- GJA1 (gap junction protein alpha 1)
- SLC39A11 (solute carrier family 39 member 11)
- RPTOR (regulatory associated protein of MTOR complex 1)
- SYT1 (synaptotagmin 1)
- TAF1D (TATA-box binding protein associated factor, RNA polymerase I subunit D)
- PHACTR4 (phosphatase and actin regulator 4)
- NAV3 (neuron navigator 3)
- TRAF3 (TNF receptor associated factor 3)
- MTAP (methylthioadenosine phosphorylase)
- ACACA (acetyl-CoA carboxylase alpha)
- DDIT3 (DNA damage inducible transcript 3)
- RPL37A (ribosomal protein L37a)
- EIF2S2 (eukaryotic translation initiation factor 2 subunit beta)
- PTGES3 (prostaglandin E synthase 3)
- ASXL1 (ASXL transcriptional regulator 1)
- RNF169 (ring finger protein 169)
- SERPINA2 (serpin family A member 2 (gene/pseudogene))
- MICAL3 (microtubule associated monooxygenase, calponin and LIM domain containing 3)
- MYL12B (myosin light chain 12B)
- RNF130 (ring finger protein 130)
- MTHFD1L (methylenetetrahydrofolate dehydrogenase (NADP+ dependent) 1 like)
- HNRNPAB (heterogeneous nuclear ribonucleoprotein A/B)
